Cetrorelix
Homo sapiens, Enrichr library Proteomics Drug Atlas 2023

Set type: proteins whose abundance changes after treatment with a compound
Resource: https://www.nature.com/articles/s41587-022-01539-0

Up-regulated or higher (144):
- ABAT (4-aminobutyrate aminotransferase)
- ABRACL (ABRA C-terminal like)
- ADAM19 (ADAM metallopeptidase domain 19)
- ADGRL1 (adhesion G protein-coupled receptor L1)
- ADI1 (acireductone dioxygenase 1)
- AGAP2 (ArfGAP with GTPase domain, ankyrin repeat and PH domain 2)
- AGRN (agrin)
- ANP32E (acidic nuclear phosphoprotein 32 family member E)
- APOE (apolipoprotein E)
- ARHGEF35 (Rho guanine nucleotide exchange factor 35)
- ARL2BP (ARF like GTPase 2 binding protein)
- ATMIN (ATM interactor)
- ATP5MG (ATP synthase membrane subunit g)
- ATP5PF (ATP synthase peripheral stalk subunit F6)
- BANF1 (barrier to autointegration nuclear assembly factor 1)
- BID (BH3 interacting domain death agonist)
- BORCS7 (BLOC-1 related complex subunit 7)
- BPTF (bromodomain PHD finger transcription factor)
- CACUL1 (CDK2 associated cullin domain 1)
- CASP4 (caspase 4)
- CCDC150 (coiled-coil domain containing 150)
- CCDC57 (coiled-coil domain containing 57)
- CCPG1 (cell cycle progression 1)
- CD320 (CD320 molecule)
- CD40 (CD40 molecule)
- CD99 (CD99 molecule (Xg blood group))
- CFAP36 (cilia and flagella associated protein 36)
- CHCHD4 (coiled-coil-helix-coiled-coil-helix domain containing 4)
- CHURC1 (churchill domain containing 1)
- CIAO2B (cytosolic iron-sulfur assembly component 2B)
- COL18A1 (collagen type XVIII alpha 1 chain)
- COMMD6 (COMM domain containing 6)
- COX5A (cytochrome c oxidase subunit 5A)
- COX5B (cytochrome c oxidase subunit 5B)
- COX6B1 (cytochrome c oxidase subunit 6B1)
- CSTF2T (cleavage stimulation factor subunit 2 tau variant)
- CYP4F22 (cytochrome P450 family 4 subfamily F member 22)
- DBI (diazepam binding inhibitor, acyl-CoA binding protein)
- DESI1 (desumoylating isopeptidase 1)
- DNAAF2 (dynein axonemal assembly factor 2)
- DNAH1 (dynein axonemal heavy chain 1)
- DTWD1 (DTW motif tRNA-uridine aminocarboxypropyltransferase 1)
- DYNLRB1 (dynein light chain roadblock-type 1)
- DYNLT1 (dynein light chain Tctex-type 1)
- DZIP3 (DAZ interacting zinc finger protein 3)
- EBAG9 (estrogen receptor binding site associated antigen 9)
- ERH (ERH mRNA splicing and mitosis factor)
- F13A1 (coagulation factor XIII A chain)
- FAM177A1 (family with sequence similarity 177 member A1)
- FAM241B (family with sequence similarity 241 member B)
- FCHSD2 (FCH and double SH3 domains 2)
- FER1L5 (fer-1 like family member 5)
- FMNL1 (formin like 1)
- GABPB1 (GA binding protein transcription factor subunit beta 1)
- GATC (glutamyl-tRNA amidotransferase subunit C)
- GCA (grancalcin)
- GCSH (glycine cleavage system protein H)
- GTSF1 (gametocyte specific factor 1)
- GUK1 (guanylate kinase 1)
- HACD1 (3-hydroxyacyl-CoA dehydratase 1)
- HACD2 (3-hydroxyacyl-CoA dehydratase 2)
- HEMK2 (HemK methyltransferase 2, ETF1 glutamine and histone H4 lysine)
- HGH1 (HGH1 cochaperone)
- HLA-E (major histocompatibility complex, class I, E)
- HOXB7 (homeobox B7)
- ICOSLG (inducible T cell costimulator ligand)
- IGFBP6 (insulin like growth factor binding protein 6)
- IMPACT (impact RWD domain protein)
- IVNS1ABP (influenza virus NS1A binding protein)
- KRT222 (keratin 222)
- KRT8 (keratin 8)
- LENG9 (leukocyte receptor cluster member 9)
- LGALSL (galectin like)
- LMO4 (LIM domain only 4)
- LSM1 (LSM1 homolog, mRNA degradation associated)
- LSM7 (LSM7 homolog, U6 small nuclear RNA and mRNA degradation associated)
- LTO1 (LTO1 maturation factor of ABCE1)
- MAGEF1 (MAGE family member F1)
- MAP3K20 (mitogen-activated protein kinase kinase kinase 20)
- MED29 (mediator complex subunit 29)
- MED8 (mediator complex subunit 8)
- MIB2 (MIB E3 ubiquitin protein ligase 2)
- MRPL12 (mitochondrial ribosomal protein L12)
- MRPL50 (mitochondrial ribosomal protein L50)
- MTFR1L (mitochondrial fission regulator 1 like)
- NDUFAF3 (NADH:ubiquinone oxidoreductase complex assembly factor 3)
- NDUFB8 (NADH:ubiquinone oxidoreductase subunit B8)
- NDUFV2 (NADH:ubiquinone oxidoreductase core subunit V2)
- NFU1 (NFU1 iron-sulfur cluster scaffold)
- NFYB (nuclear transcription factor Y subunit beta)
- NUCB1 (nucleobindin 1)
- OASL (2'-5'-oligoadenylate synthetase like)
- PABPC1 (poly(A) binding protein cytoplasmic 1)
- PCLO (piccolo presynaptic cytomatrix protein)
- PDE8A (phosphodiesterase 8A)
- POLR1D (RNA polymerase I and III subunit D)
- POLR2I (RNA polymerase II subunit I)
- POLR2J (RNA polymerase II subunit J)
- POLR2K (RNA polymerase II, I and III subunit K)
- POTEI (POTE ankyrin domain family member I)
- PPP1R11 (protein phosphatase 1 regulatory inhibitor subunit 11)
- PSEN2 (presenilin 2)
- PTMA (prothymosin alpha)
- PTPRS (protein tyrosine phosphatase receptor type S)
- RAB17 (RAB17, member RAS oncogene family)
- RABEP1 (rabaptin, RAB GTPase binding effector protein 1)
- RAD23B (RAD23 nucleotide excision repair protein B)
- RBAK (RB associated KRAB zinc finger)
- RCN2 (reticulocalbin 2)
- RIDA (reactive intermediate imine deaminase A)
- RNF185 (ring finger protein 185)
- RPL27A (ribosomal protein L27a)
- RPLP1 (ribosomal protein lateral stalk subunit P1)
- RTRAF (RNA transcription, translation and transport factor)
- S100A5 (S100 calcium binding protein A5)
- SDC4 (syndecan 4)
- SFR1 (SWI5 dependent homologous recombination repair protein 1)
- SGTA (small glutamine rich tetratricopeptide repeat co-chaperone alpha)
- SIVA1 (SIVA1 apoptosis inducing factor)
- SPC24 (SPC24 component of NDC80 kinetochore complex)
- TAB3 (TGF-beta activated kinase 1 (MAP3K7) binding protein 3)
- TATDN3 (TatD DNase domain containing 3)
- TBC1D8 (TBC1 domain family member 8)
- TCTN3 (tectonic family member 3)
- TMEM237 (transmembrane protein 237)
- TOMM5 (translocase of outer mitochondrial membrane 5)
- TPK1 (thiamin pyrophosphokinase 1)
- TPM1 (tropomyosin 1)
- TRMT112 (tRNA methyltransferase activator subunit 11-2)
- TRPT1 (tRNA phosphotransferase 1)
- TSR2 (TSR2 ribosome maturation factor)
- TXN2 (thioredoxin 2)
- UBE2C (ubiquitin conjugating enzyme E2 C)
- UNC93B1 (unc-93B1 regulator of TLR signaling)
- UQCRH (ubiquinol-cytochrome c reductase hinge protein)
- VPS26C (VPS26 endosomal protein sorting factor C)
- VPS37A (VPS37A subunit of ESCRT-I)
- WHAMM (WASP homolog associated with actin, golgi membranes and microtubules)
- YAP1 (Yes1 associated transcriptional regulator)
- ZBTB9 (zinc finger and BTB domain containing 9)
- ZC4H2 (zinc finger C4H2-type containing)
- ZNF354A (zinc finger protein 354A)
- ZNF428 (zinc finger protein 428)
- ZNF658 (zinc finger protein 658)

Down-regulated or lower (144):
BET1, TRAF3IP2, MBOAT2, UVRAG, ZNF791, ZSWIM9, LPIN2, IRS2, TTC13, TMEM101, SGCE, DOP1A, ALG10B, RPP25, MEGF8, DCTN6, NME4, ERO1B, KLHL25, TRIML2, BSDC1, ELL2, SEC61A2, TNFRSF21, SIGIRR,
SLC38A12, ZDHHC2, SLC17A5, ERG28, CRYBG3, LMF1, DPY30, ORMDL1, DAAM1, TUSC2, MYL9, PLCL2, LRFN3, FOSL1, YPEL5, RAC3, AGTPBP1, PEX7, ZNF711, PRR14, TNIP2, HM13, ZNF22, SEPTIN4, AZGP1,
NAGLU, SMIM12, TMEM263, AMPD1, IRF2, DNAJB9, GLS, NHEJ1, SLC25A28, STK17A, SLC4A3, DNAJC25, ASB7, KIFC3, ATG4D, EEPD1, RAPGEF2, ZNF417, KMT2E, PBX3, SLC2A3, RAB28, TBPL1, SLC25A52, SPPL2A,
CNNM1, PSIP1, ADIPOR1, ZNF24, NAV2, SLC38A2, AP1S2, PRMT2, ZSWIM8, PDE4DIP, CHPF2, NSUN6, CPN1, FOSB, B3GNT2, ARSB, PRXL2A, NR3C1, PTP4A1, KMT2B, SNAP91, CENPO, NEU3, SMOX, DUSP4,
DNAJB6, WARS2, HRH1, SP140, TRHDE, PHLPP2, SGCB, CLASP1, GK, ANTXR1, TOB2, FAAP24, FUNDC1, SEPTIN5, FANCL, NR4A2, COL14A1, SERPINE1, R3HCC1L, PXK, SYNE3, CLDN3, ZBTB5, IQCJ-SCHIP1, PTOV1,
MRPL17, RIC1, TRIM5, INPP5J, FBXO44, ETS1, TRIM8, CIC, SNRPC, MAPRE3, NRBF2, MCTP2, GNB5, JRKL, USP12, CLOCK, KDM8, ATF3, RPL37
